NMB
Homo sapiens, Harmonizome dataset LINCS L1000 CMAP CRISPR Knockout Consensus Signatures

neuromedin B.  (NCBI Entrez Gene Database, 4828)

Link: https://ncbi.nlm.nih.gov/gene/4828
Set type: gene perturbation
Association: gene-gene associations by differential expression of gene A following perturbation of gene B
Measurement: gene expression by L1000 assay

Increased expression (250):
MAP7, IFIT1, IFI27, ISG15, ALCAM, IFI44L, IFI6, SSBP2, RRAGA, MX1, SCGB1D2, IFI44, XIC, SCGB2A2, SCGB2A1, HMGCS2, OAS2, HTRA1, FIS1, CXCL10, IFIT5, TPD52, NFATC3, MT1E, PTP4A1,
AREG, LY75, IFIT3, STAT1, IFIH1, HERC6, CRABP1, PROM1, IFITM1, GALC, SGK1, TIMM22, CTSD, BEX3, EFHD1, CASP10, KRT23, PLIN2, OAS3, NPY1R, WASL, GNAS, RNASE1, ACP5, DNAJC12,
CXCL11, SWAP70, ABAT, SIK1, ALDH8A1, SELL, EHF, TPBG, RPS27L, QDPR, KLF4, PNMA8A, NAV2, RIGI, DDX60, AZGP1, SLC27A2, GABRP, TM4SF1, AUTS2, AGTR1, FOLR1, TM9SF3, IRX5, DYNLL1,
EN1, OXA1L, TENT5A, GPRC5A, MRPS30, PTK2B, OAS1, PEG10, CD9, FBP1, ADD3, ZBTB10, SLC2A10, TRIM22, AOC1, AQP1, BEX4, IRS2, IRF9, RSAD2, ENDOD1, UGT2B28, SCN3A, PLEKHM1, ITPRID2,
PELI1, LAMP3, CTSS, HOXD1, TFPI2, RNASE6, ESRP1, PXDC1, IER5, TIMP1, SPINK2, LBH, JPT2, SLC39A6, MANSC1, KLK5, MBD1, PCK1, PEG3, FXYD3, ARHGAP22, RASGRP3, MS4A12, GIMAP6, PLEKHB2,
SLC38A1, CYBA, IL13RA2, RFTN1, IFIT2, PHLDA1, CRP, KLF10, LGALS1, SCG5, ARMCX2, PADI2, NEBL, OLFML2A, TUFT1, MYB, GUCY1B1, RYBP, TRIM8, TFF1, SLC25A13, KCNJ16, GNAQ, TLR4, PROX1,
KCTD12, TNFRSF10B, ENPP1, SMURF2, MBL2, FLRT3, TOB1, QPRT, NOTCH2NLA, ZNF217, S100A14, CLDN3, CLTA, OXTR, JCHAIN, LRP2, CREB5, EPB41L4B, IRF7, TSC22D1, UBE2L6, ICA1, ITGA4, COX7A2, MAP1LC3B,
TFCP2L1, CELF2, GALNT7, RRAGD, MCL1, ELF5, TCIM, SOCS2, SLC39A8, SERPINA5, LOC283683, UBE2E1, PTHLH, NTRK2, TFAP2C, SLC17A5, NFAT5, H2BC5, LMNA, MOBP, PIGR, TTC39A, LY6E, COLEC11, SQSTM1,
UGT8, TSPYL1, ARL4A, TJP2, MYO1D, FAM171A1, ICAM2, LY96, PLSCR1, SCARB2, FTH1, CRYAB, ESR1, RAPGEF5, ZBTB38, IL18, HERC5, CD59, FABP1, TADA2A, ZCCHC2, CHMP5, ROPN1B, F3, RND3,
DEFB1, EPHA4, CYBRD1, DLK1, EFNB2, GUCY1A1, PBX3, CKS2, CTSK, IGF1R, HIPK3, NOAZFP, ATF3, QPCT, TMEM140, LITAF, TBXA2R, ATXN3, SYPL1, SERPINA6, ATP6V1G1, CDKN1A, RALA, AKT3, MICAL2

Decreased expression (250):
BMP4, FBLN1, RPS4Y1, S100A7, HS2ST1, S100A9, RARRES2, AKAP8, MEIS2, CCL4, ALDH1A3, ASPH, SPRR2B, S100A8, TCTA, CFD, NBL1, PTGER3, NELL2, SORBS1, LOX, CHRDL1, TGFB3, TPM2, NR2F1,
LTF, SERPINB9, PI3, DMTF1, C1R, STEAP1, SLURP1, MDFIC, COL5A2, G0S2, RAMP1, SPRR3, PITX1, TGM2, DES, FADS3, CRISPLD2, GOLGA8A, RAPSN, AKR7A2, PMP22, NT5DC2, HLA-DPA1, LY6D, P3H2,
MMP12, HCRT, ACADVL, COLEC12, NTS, PLOD2, MATN2, DHRS3, PLCB1, LAMA4, FSTL1, IGFBP3, AURKB, SERPINB4, LCN2, PUF60, PNN, COQ8A, LOXL1, CSRP3, NQO2, COL5A1, LYZ, GPATCH8, C1S,
ALDH1A2, IFRD2, SPINK5, SPON2, SLIT2, PGD, FADS1, PTGIS, AMDHD2, FLOT1, F13A1, DCHS1, ANOS1, PLTP, ZNF423, GPI, PTN, SLPI, P4HB, CRNN, SLC2A5, SPARCL1, OLFM4, MFAP4, SLC12A8,
TIA1, CSTA, FCER1G, PRF1, TRPC1, DDR2, PALM, AZU1, TMEM45A, LTBP2, SEMA3F, GFPT2, PIR, GYG2, EFEMP1, ROR2, PLAU, STON1, TRMT1, MGP, SMARCA1, CCNL2, AKAP12, PRKCB, SPRR1A,
WNT5A, PRDX2, COL1A1, DGAT1, PITPNC1, PRKCA, ARGLU1, ZCCHC24, PRPH, AKR1B10, SMARCD3, STX10, MTA1, BIRC5, SRRT, UCKL1, BAG2, FHOD3, SERPINB3, NXN, PLN, VAMP5, CXCL8, CD99, TLCD3A,
FZD5, PRKD1, TARDBP, CD14, PRKDC, CYBC1, TMPRSS11E, NCAPD3, ARG2, KRT13, EPHX3, GZMB, AOPEP, LSM7, PTCH1, ENO2, CALCA, ZNF266, MAT2A, TUT4, RPL10, SELENBP1, MCM5, S100A2, SLC7A11,
TBL1X, SLC6A8, PSAT1, H2AZ2, SRGN, ALDH3A1, COL14A1, FOXF1, ELANE, PXMP2, RARRES1, TMPRSS11D, BNC2, HAUS7, PCNT, CPSF1, CHST2, MYBL2, PAFAH1B3, EVL, MKI67, TCEA2, FGFR1, DBN1, XCL1,
ZDHHC17, LAMB3, FLRT2, STX1A, SERPINB6, BCHE, SMCO4, TIMM13, TAGLN, S100A12, COL6A2, ACACA, PCSK5, ALDH3A2, SLC25A1, ITPR3, TM7SF2, HSPG2, VEGFA, PTPRM, CCN4, RUVBL1, SNRPB, MSL1, FZD2,
CTNNAL1, SKIC2, ABCC3, AKT1, GZMH, BDKRB1, PALMD, TWF2, ASPN, KDM5D, WNT4, TCN1, SHMT2, HILPDA, FCGR3B, DDX39A, PGAM1, NSMF, CDC25B, SPRR1B, NINL, CIDEC, RBM4B, NDN, NPHP4
